Organism: Rattus norvegicus
Source: Enrichr library DrugMatrix
Set type: genes differentially expressed in rat or human cells and tissues after a compound
Resource: https://ntp.niehs.nih.gov/drugmatrix/

Up-regulated or higher (310):
Aadat, Abat, Abcb11, Acadm, Acly, Acp3, Adi1, Adora3, Adra2b, Adsl, Ak2, Akr1a1, Akr7a3, Alad, Aldh6a1, Alpk3, Ang, Aox1, Apoa1, Apoa2, Apoc1, Apoe, Arl8b, As3mt, Asgr1,
Asxl1, Tat, Atp5f1c, Atp5mc1, Atp5mf, Atp5po, Azgp1, B3gnt7, Bag3, Banf1, Bcap31, Bola1, Bri3, Ca3, Calm2, Capn15, Ccng1, Ccs, Cct2, Cd14, Cdh1, Cdo1, Cdv3l1, Chchd3, Chmp5,
Chpt1, Cisd1, Clta, Cltc, Cmbl, Commd6, Comt, Cops2, Cox7b, Cpeb4, Cpn1, Creld2, Cyb5a, Cycs, Cyp2c22, Cyp2c6, Cyp2e1, Cyp2j3, Cyp3a18, Cyp3a23-3a1, Cyp51, Cyp7a1, Dapk1, Ddc, Decr1,
Dgat2, Dnaja2, Dnajb9, Dnajc3, Dnase1l3, Uox, Dpyd, Dram2, Dus1l, Dusp2, Eef1b2, Eef2, Ehhadh, Eif2s1, Eif3h, Eif5b-ps1, Enpp3, Etfb, Ethe1, Faap24, Fahd1, Fahd2a, Fasn, Fbp1, Fbxo9,
Fetub, Fgb, Fh, Fmc1, G0s2, Gamt, Gcgr, Gch1, Gck, Gclm, Gdi2, Ggh, Ghr, Glod5, Gls2, Glyatl2, Gnpnat1, Grhpr, Gspt1, Gsta2, Gsta3, Gstt3, Hadhb, Hao2, Herpud1,
Hmga2, Hmgb1, Hnrnpm, Hp, Hprt1, Hsbp1, Hsd17b10, Hsd17b2, HSD3B, Hsd3b7, Hspa5, Hspa8, Hspb3, Hypk, Id2, Inhbe, Irak1, Isca2, Jade1, Kat2b, Kdelr2, Khk, Kmo, Kti12, Lactb2,
Lamtor2, Ldha, Ldhal1, Lipc, Luc7l2, Lypla1, Macroh2a1, Mag, Mal2, Manf, Map2k5, Mbl1, Me1, Mif, Mmp2, Mpc1, Mrpl16, Mrpl32, Mrpl41, Mrps14, Mrps35, Mtss1, Mtx2, Mvd, Ndufa5,
Ndufb11, Ndufb7, Ndufs2, Ndufs6, Nipsnap1, Nlgn2, Npc2, Npm1, Nptxr, Nr0b2, Nr1h3, Nupr1, Oas1k, Orm1, Pah, Park7, Pbld1, Pcbp1, Pdcd2, Pdcd6, Perp, Pfkfb1, Pgrmc1, Pigr, Pklr,
Pld2, Pon1, Popdc2, Ppcs, Ppm1b, Ppp1cb, Ppp2ca, Ppp4r3a, Prdx1, Prodh1, Prph, Psma2, Psma4, Psma5, Psma6, Psmb3, Psmb4, Psmc1, Psmc2, Psmc4, Psme1, Psme2, Psme4, Ptpn21, Pts,
Pxmp2, Rab5if, Ran, Rbbp7, Rbm10, Rbm8a, Rcl1, Reep6, RGD1564906, RGD1565157, Rida, Rnf139, Rpl10, Rpl23, Rpl32, Rpl35a, Rpl39, Rpl6, Rps11, Rps15, Rps17, Rps19, Rps20, Rps3a, Rps5,
Rps6, Rps7-ps20, Rpsa, Rraga, Samm50, Scn4a, Scp2, Sdc2, Sds, Sec23b, Sec63, Serp1, Serpina3c, Serpina3m, Serpina3n, Slc10a1, Smad5, Smpdl3a, Snrnp200, Sod1, Spp2, Stbd1, Sub1, Sult1e1, Tacr1,
Tbca, Tfam, Tfrc, Tgfbr1, Tgoln2, Timm10, Timm23, Tmed7, Tmed9, Tmem126a, Tmem150a, Tnf, Tor1aip1, Tpt1, Tsc22d1, Tsku, Tst, Ttn, Ubl3, Ugdh, Ugp2, UGT1A6, Upb1, Uqcrc2, Uqcrh,
Use1, Usp18, Vdac3, Vps29, Vps4a, Vps51, Vrk3, Wbp1l, Wdr11, Zfp36l1

Down-regulated or lower (290):
Gclc, Phlda3, Hsd17b6, Gsap, Mrfap1, Rbpms2, Pkig, Plcg1, Rnf19a, Stac3, Marchf6, Sypl1, Sptbn1, Ldhd, Pemt, Ebp, Txn1, RGD1561181, Rnase4, Cd302, Hrg, Msl2, P4hb, Ttc13, Acaa2,
Pmvk, R3hdm2, Mtarc1, RT1-Da, Serpind1, HIAT1, Dnajc9, Diaph1, Prodh2, Dnajc15, Slc25a10, Mrps5, Bsg, Rpl12, Slc38a3, LOC679725, Cnppd1, Stmn1, G6pc1, Ephx2, Znrf1, Psmd2, Shmt2, Fth1, Fcna,
Mrps24, Hmgn1, Kdelr1, Gda, Amfr, Baat, Arf4, Tprg1l, Thada, Mst1, Dpys, Enpp1, Aldh3a2, Dusp3, Echs1, Rbp1, Tspan3, Smpd1, Ndufb8, LOC120102456, Atp5pb, Kgd4, Smim14, Cfap20, Ndufs7,
Ctsh, Serpina11, Fads1, C4bpb, Clu, Tcp1, C3, Cyp1a2, Retsat, Prdx4, Selenof, Swi5, Mrps7, Pgk1, Stard10, Tubb5, Rarres2, Cxxc5, Atp5mc3, Slco1a1, Ubl4a, Depp1, Abhd2, Lrpap1, Cops9,
Rpl10a, Apoa5, Akr1c14, Txnip, Tram1, Dpp4, C4bpa, Hacd2, Atp5f1d, Cideb, Adh1c, S100a16, Csrp1, Tln2, Cp, Dlc1, Dst, Ibsp, Fcgrt, Nap1l4, Adipor2, Havcr1, Pgap6, Sult1a1, Rnf10,
Gc, Cdc50a, Ei24, Abca8a, Cyp2a2, Flna, Avpr1a, Phb2, Ugt2b15, Cpb2, Itpa, Immt, Eci3, Egfr, Ltbp4, C2, Cdc42, Gstp1, Klc1, Sert1, Dstn, Ybx3, Ankrd13c, Txndc15, Nrep,
Mrpl28, Gk, Erp29, Itih3, Tubb4b, Ndufb5, Gabarap, Ccl6, Stap2, Arg1, Mpnd, Insig2, Selenop, Nedd8, Stt3b, Fabp1, C9, Emc3, Tmt1a, Lcat, Clpx, Pmpca, Sumo3, Klf9, Acads,
Ssr2, Ppp1r3c, Dab2ip, Mgmt, Canx, Tnfrsf9, Slc39a8, Ppa1, Serpina10, Ces1c, Pdia3, Dctpp1, Cd1d1, Coa5, Mrpl9, Taldo1, Srd5a1, Pabir1, Napa, Macrod1, Col4a1, F5, Serping1, Mrps12, Urah,
A2m, Pecr, Lypla2, Usp5, Psmb7, Pitpnb, Gckr, Lman1, Itih4, Pck1, Plbd2, Tyrobp, Abcc6, LOC100125365, Ppif, Asic3, Slc25a30, Kcna2, Nfib, Pnp, Gstm1, Copz1, Rcbtb2, Atp6ap2, Timm8a1,
Hadh, Cd74, Pccb, Alb, Sparc, Notch2, Tob2, Abhd14b, Ppp2r1b, Laptm4b, Anapc2, Gbe1, Prkd3, Lrp1, Prelid1, Pi4ka, Guk1, Pon2, Cope, Mrps16, Furin, Msrb1, Eif4g2, Cpt1a, Pop5,
Cxcl12, C17h6orf62-ps1, Osgin1, Ddx6, Clcn1, Fbxo7, Sult2a1, Bckdhb, Idi1, Bkgd, Plpp3, C1qa, Pfdn5, C13h1orf115, Ftcd, Nr1h4, Hal, Acsl1, Dnpep, Trappc6a, Snx3, Papss2, Slc6a12, Mtarc2, Hspe1,
Abhd8, Igfbp3, RGD1309362, Slc6a13, Plg, Atp5mc2, Atp13a1, Abi1, Rack1, Pnrc1, Hacl1, Sc5d, Gjb1, C1qc, Mgst1

Gene list: Olanzapine-23 mg/kg in CMC-Rat-Liver-1d
